# Tucatinib_NCI-H2347

Organism: Homo sapiens
Source: Harmonizome dataset Tahoe Therapeutics Tahoe 100M Perturbation Atlas
Set type: drug perturbation
Association: gene-drug perturbation associations by differential expression of gene following drug perturbation
Measurement: gene expression by RNA-seq

Tucatinib perturbation in NCI-H2347 cell line (Tahoe Therapeutics)

Increased expression (100):
- FN1 (fibronectin 1)
- MYH9 (myosin heavy chain 9)
- HSPA8 (heat shock protein family A (Hsp70) member 8)
- ZSWIM6 (zinc finger SWIM-type containing 6)
- PLEC (plectin)
- GBE1 (1,4-alpha-glucan branching enzyme 1)
- TRIO (trio Rho guanine nucleotide exchange factor)
- NAV2 (neuron navigator 2)
- RPL4 (ribosomal protein L4)
- EXT1 (exostosin glycosyltransferase 1)
- ABTB2 (ankyrin repeat and BTB domain containing 2)
- HNRNPA1 (heterogeneous nuclear ribonucleoprotein A1)
- FNDC3B (fibronectin type III domain containing 3B)
- HIVEP2 (HIVEP zinc finger 2)
- LOC112694756 (uncharaterized LOC112694756)
- ELL2 (elongation factor for RNA polymerase II 2)
- EEF2 (eukaryotic translation elongation factor 2)
- DTNA (dystrobrevin alpha)
- ARRDC3 (arrestin domain containing 3)
- TJP1 (tight junction protein 1)
- SGMS2 (sphingomyelin synthase 2)
- FHIT (fragile histidine triad diadenosine triphosphatase)
- FHIP1A (FHF complex subunit HOOK interacting protein 1A)
- SPTAN1 (spectrin alpha, non-erythrocytic 1)
- BRD2 (bromodomain containing 2)
- NEDD4L (NEDD4 like E3 ubiquitin protein ligase)
- RUNX1 (RUNX family transcription factor 1)
- CLTC (clathrin heavy chain)
- MYO5B (myosin VB)
- USP9X (ubiquitin specific peptidase 9 X-linked)
- EGR1 (early growth response 1)
- RPL3 (ribosomal protein L3)
- POTEF (POTE ankyrin domain family member F)
- ABL2 (ABL proto-oncogene 2, non-receptor tyrosine kinase)
- FNIP1 (folliculin interacting protein 1)
- KIAA1217 (KIAA1217)
- HSPA1B (heat shock protein family A (Hsp70) member 1B)
- PPARD (peroxisome proliferator activated receptor delta)
- GLS2 (glutaminase 2)
- EEF1A1 (eukaryotic translation elongation factor 1 alpha 1)
- DSPP (dentin sialophosphoprotein)
- ARIH1 (ariadne RBR E3 ubiquitin protein ligase 1)
- HUWE1 (HECT, UBA and WWE domain containing E3 ubiquitin protein ligase 1)
- OCLN (occludin)
- NFKB1 (nuclear factor kappa B subunit 1)
- DYNC1H1 (dynein cytoplasmic 1 heavy chain 1)
- CTNNA1 (catenin alpha 1)
- PGBD5 (piggyBac transposable element derived 5)
- SAMD4A (sterile alpha motif domain containing 4A)
- EIF4G2 (eukaryotic translation initiation factor 4 gamma 2)
- SMAD3 (SMAD family member 3)
- OAS3 (2'-5'-oligoadenylate synthetase 3)
- SFPQ (splicing factor proline and glutamine rich)
- APP (amyloid beta precursor protein)
- PABPC1 (poly(A) binding protein cytoplasmic 1)
- MACC1 (MET transcriptional regulator MACC1)
- FOS (Fos proto-oncogene, AP-1 transcription factor subunit)
- MAL2 (mal, T cell differentiation protein 2)
- MX1 (MX dynamin like GTPase 1)
- RAPGEF2 (Rap guanine nucleotide exchange factor 2)
- MGAT5 (alpha-1,6-mannosylglycoprotein 6-beta-N-acetylglucosaminyltransferase)
- MYO10 (myosin X)
- SLC2A1 (solute carrier family 2 member 1)
- TUFT1 (tuftelin 1)
- TNFAIP3 (TNF alpha induced protein 3)
- GRB10 (growth factor receptor bound protein 10)
- DIAPH1 (diaphanous related formin 1)
- SEC31A (SEC31 homolog A, COPII component)
- HNRNPC (heterogeneous nuclear ribonucleoprotein C)
- MSN (moesin)
- YWHAG (tyrosine 3-monooxygenase/tryptophan 5-monooxygenase activation protein gamma)
- WWTR1 (WW domain containing transcription regulator 1)
- AHNAK (AHNAK nucleoprotein)
- SON (SON DNA and RNA binding protein)
- PPP1R15A (protein phosphatase 1 regulatory subunit 15A)
- SPTBN1 (spectrin beta, non-erythrocytic 1)
- PTK2 (protein tyrosine kinase 2)
- AKAP13 (A-kinase anchoring protein 13)
- ARHGAP20 (Rho GTPase activating protein 20)
- UBR5 (ubiquitin protein ligase E3 component n-recognin 5)
- PDLIM5 (PDZ and LIM domain 5)
- ATP2A2 (ATPase sarcoplasmic/endoplasmic reticulum Ca2+ transporting 2)
- ARHGAP26 (Rho GTPase activating protein 26)
- HSP90AB1 (heat shock protein 90 alpha family class B member 1)
- RALGPS2 (Ral GEF with PH domain and SH3 binding motif 2)
- AGO2 (argonaute RISC catalytic component 2)
- UBE2E2 (ubiquitin conjugating enzyme E2 E2)
- COPA (coat protein complex I subunit alpha)
- CTBP2 (C-terminal binding protein 2)
- EFNA5 (ephrin A5)
- IGF2BP2 (insulin like growth factor 2 mRNA binding protein 2)
- AFF1 (ALF transcription elongation factor 1)
- WNK1 (WNK lysine deficient protein kinase 1)
- MED13 (mediator complex subunit 13)
- HSPA5 (heat shock protein family A (Hsp70) member 5)
- CTNND1 (catenin delta 1)
- NR3C1 (nuclear receptor subfamily 3 group C member 1)
- ATF3 (activating transcription factor 3)
- USP53 (ubiquitin specific peptidase 53)
- SEPTIN11 (septin 11)

Decreased expression (100):
- FTL (ferritin light chain)
- PTMA (prothymosin alpha)
- GAPDH (glyceraldehyde-3-phosphate dehydrogenase)
- TMSB10 (thymosin beta 10)
- S100A6 (S100 calcium binding protein A6)
- RPLP1 (ribosomal protein lateral stalk subunit P1)
- RPL35A (ribosomal protein L35a)
- ERO1A (endoplasmic reticulum oxidoreductase 1 alpha)
- TPT1 (tumor protein, translationally-controlled 1)
- LAMB3 (laminin subunit beta 3)
- ACTG1 (actin gamma 1)
- NDRG1 (N-myc downstream regulated 1)
- S100A10 (S100 calcium binding protein A10)
- RPL34 (ribosomal protein L34)
- RPL23 (ribosomal protein L23)
- HSP90B1 (heat shock protein 90 beta family member 1)
- RPS8 (ribosomal protein S8)
- IFI27 (interferon alpha inducible protein 27)
- RPS19 (ribosomal protein S19)
- RPS6 (ribosomal protein S6)
- HMGA1 (high mobility group AT-hook 1)
- TPM4 (tropomyosin 4)
- WSB1 (WD repeat and SOCS box containing 1)
- EIF1 (eukaryotic translation initiation factor 1)
- RPLP2 (ribosomal protein lateral stalk subunit P2)
- CSTB (cystatin B)
- MT2A (metallothionein 2A)
- RPS29 (ribosomal protein S29)
- LMO7 (LIM domain 7)
- ISG15 (ISG15 ubiquitin like modifier)
- NPEPPS (aminopeptidase puromycin sensitive)
- SOX4 (SRY-box transcription factor 4)
- ZFP36L1 (ZFP36 like 1 zinc finger CCCH-type)
- ATP1B1 (ATPase Na+/K+ transporting subunit beta 1)
- ITGA2 (integrin subunit alpha 2)
- IFITM3 (interferon induced transmembrane protein 3)
- CALM2 (calmodulin 2)
- BASP1 (brain abundant membrane attached signal protein 1)
- VIM (vimentin)
- CCND1 (cyclin D1)
- RPL37A (ribosomal protein L37a)
- GNAS (GNAS complex locus)
- COXFA4L3 (cytochrome c oxidase associated subunit FA4L3)
- RPS13 (ribosomal protein S13)
- RPL12 (ribosomal protein L12)
- IGFBP3 (insulin like growth factor binding protein 3)
- IFI6 (interferon alpha inducible protein 6)
- RPS3 (ribosomal protein S3)
- RPS27 (ribosomal protein S27)
- CD2AP (CD2 associated protein)
- SLC38A1 (solute carrier family 38 member 1)
- TM4SF1 (transmembrane 4 L six family member 1)
- NUCKS1 (nuclear casein kinase and cyclin dependent kinase substrate 1)
- CALM1 (calmodulin 1)
- FAM162A (family with sequence similarity 162 member A)
- RPS23 (ribosomal protein S23)
- BZW1 (basic leucine zipper and W2 domains 1)
- S100A9 (S100 calcium binding protein A9)
- RPS14 (ribosomal protein S14)
- HLA-B (major histocompatibility complex, class I, B)
- TOP1 (DNA topoisomerase I)
- RPL36 (ribosomal protein L36)
- SACK1A (scaffolding CK1 anchoring protein A)
- RPL31 (ribosomal protein L31)
- RPL9 (ribosomal protein L9)
- SERPINB1 (serpin family B member 1)
- UQCRB (ubiquinol-cytochrome c reductase binding protein)
- HLA-A (major histocompatibility complex, class I, A)
- RPL8 (ribosomal protein L8)
- RPS25 (ribosomal protein S25)
- IFITM1 (interferon induced transmembrane protein 1)
- NAMPT (nicotinamide phosphoribosyltransferase)
- EPCAM (epithelial cell adhesion molecule)
- RACK1 (receptor for activated C kinase 1)
- GPRC5A (G protein-coupled receptor class C group 5 member A)
- TOP2A (DNA topoisomerase II alpha)
- TPI1 (triosephosphate isomerase 1)
- AREG (amphiregulin)
- RPS27A (ribosomal protein S27a)
- H3-3B (H3.3 histone B)
- RPS16 (ribosomal protein S16)
- RPL36A (ribosomal protein L36a)
- KPNB1 (karyopherin subunit beta 1)
- RPL11 (ribosomal protein L11)
- RPS24 (ribosomal protein S24)
- LGALS1 (galectin 1)
- LMAN1 (lectin, mannose binding 1)
- RRBP1 (ribosome binding protein 1)
- RPL26 (ribosomal protein L26)
- G0S2 (G0/G1 switch 2)
- KHDRBS1 (KH RNA binding domain containing, signal transduction associated 1)
- DSTN (destrin, actin depolymerizing factor)
- TAX1BP1 (Tax1 binding protein 1)
- MYL12A (myosin light chain 12A)
- RPL37 (ribosomal protein L37)
- ARL6IP1 (ARL6 interacting reticulophagy regulator 1)
- HSPB1 (heat shock protein family B (small) member 1)
- F3 (coagulation factor III, tissue factor)
- RBPJ (recombination signal binding protein for immunoglobulin kappa J region)
- HLA-E (major histocompatibility complex, class I, E)
